CPC008 HCC515 6H-ncgc00165208-01-10.0
Homo sapiens, Enrichr library LINCS L1000 Chem Pert

Set type: genes differentially expressed after treatment with a drug or compound
Resource: https://clue.io/

Up-regulated or higher (81):
KERA PLP2 FBXO24 ZNF512B KIAA0753 CASP8 ALG8 TGFB2 ATG13 PPID CYP2E1 AMDHD2 POU3F2 PSMB5 EPS8L1 SOX11 TAF1A ITCH DDX4 WNT7A NOP14-AS1 BCL7C ZSWIM1 NPEPL1 RAD50
REEP4 DBI FAH IGFBP1 HMOX2 DNMT1 MELK CLEC16A AICDA ITGA7 CEP104 PTGES APOA1 CCND2 GJB5 IFT74 NOSIP KCNQ1 POGLUT2 UTP14A COCH PDIA6 IGFBP2 FGF8 IDE
C2CD2L RREB1 ADAP1 NPAS2 CEP76 ODR4 ZNF586 HSPH1 FZD4 RPA1 WSB2 EI24 ZNF83 GTF3C2 PKLR WDR7 INKA2 FAM182B RETREG2 TWF2 DPY19L4 TAF9B APOF APOE IGHM
C1QA TAF6 CHUK CD40 ABL1 GNAI3

Down-regulated or lower (105):
- ABCD3 (ATP binding cassette subfamily D member 3)
- ACOT7 (acyl-CoA thioesterase 7)
- ACTR2 (actin related protein 2)
- AGO2 (argonaute RISC catalytic component 2)
- AK2 (adenylate kinase 2)
- AKR1C1 (aldo-keto reductase family 1 member C1)
- ALDH6A1 (aldehyde dehydrogenase 6 family member A1)
- ALDOB (aldolase, fructose-bisphosphate B)
- AOX1 (aldehyde oxidase 1)
- APBB2 (amyloid beta precursor protein binding family B member 2)
- AQP1 (aquaporin 1 (Colton blood group))
- ARHGAP25 (Rho GTPase activating protein 25)
- ARHGAP33 (Rho GTPase activating protein 33)
- ARSL (arylsulfatase L)
- ASIC2 (acid sensing ion channel subunit 2)
- ATXN10 (ataxin 10)
- ATXN7L1 (ataxin 7 like 1)
- AURKA (aurora kinase A)
- BACE1 (beta-secretase 1)
- BAHCC1 (BAH domain and coiled-coil containing 1)
- BICD2 (BICD cargo adaptor 2)
- BMAL1 (basic helix-loop-helix ARNT like 1)
- BMP2K (BMP2 inducible kinase)
- BMP7 (bone morphogenetic protein 7)
- C12orf43 (chromosome 12 open reading frame 43)
- C14orf93 (chromosome 14 open reading frame 93)
- CAD (carbamoyl-phosphate synthetase 2, aspartate transcarbamylase, and dihydroorotase)
- CALM1 (calmodulin 1)
- CASP3 (caspase 3)
- CCL18 (C-C motif chemokine ligand 18)
- CCL5 (C-C motif chemokine ligand 5)
- CD6 (CD6 molecule)
- CDC42 (cell division cycle 42)
- CDV3 (CDV3 homolog)
- CELF2 (CUGBP Elav-like family member 2)
- CENPM (centromere protein M)
- CGGBP1 (CGG triplet repeat binding protein 1)
- CGREF1 (cell growth regulator with EF-hand domain 1)
- CHN2 (chimerin 2)
- CISD1 (CDGSH iron sulfur domain 1)
- CLDN7 (claudin 7)
- CLEC7A (C-type lectin domain containing 7A)
- CLN5 (CLN5 lysosomal BMP synthase)
- CMKLR1 (chemerin chemokine-like receptor 1)
- COMT (catechol-O-methyltransferase)
- CTF1 (cardiotrophin 1)
- CYP2A7P1 (cytochrome P450 family 2 subfamily A member 7 pseudogene 1)
- DDX3X (DEAD-box helicase 3 X-linked)
- DENR (density regulated re-initiation and release factor)
- DMAC2L (distal membrane arm assembly component 2 like)
- DNPH1 (2'-deoxynucleoside 5'-phosphate N-hydrolase 1)
- DPY19L2P2 (DPY19L2 pseudogene 2)
- EHD1 (EH domain containing 1)
- EHMT1 (euchromatic histone lysine methyltransferase 1)
- EIF1AX (eukaryotic translation initiation factor 1A X-linked)
- EIF3M (eukaryotic translation initiation factor 3 subunit M)
- EIF5A (eukaryotic translation initiation factor 5A)
- ELAVL4 (ELAV like RNA binding protein 4)
- EMC7 (ER membrane protein complex subunit 7)
- ERAP1 (endoplasmic reticulum aminopeptidase 1)
- ETF1 (eukaryotic translation termination factor 1)
- F3 (coagulation factor III, tissue factor)
- FBXO11 (F-box protein 11)
- FKBP4 (FKBP prolyl isomerase 4)
- FMO2 (flavin containing dimethylaniline monoxygenase 2)
- FZD2 (frizzled class receptor 2)
- G6PC2 (glucose-6-phosphatase catalytic subunit 2)
- GAPDH (glyceraldehyde-3-phosphate dehydrogenase)
- GAR1 (GAR1 ribonucleoprotein)
- GATA3 (GATA binding protein 3)
- GLRX (glutaredoxin)
- GNPDA1 (glucosamine-6-phosphate deaminase 1)
- GTF2H2B (general transcription factor IIH subunit 2B (pseudogene))
- H3C8 (H3 clustered histone 8)
- HBB (hemoglobin subunit beta)
- HK2 (hexokinase 2)
- HLA-DOA (major histocompatibility complex, class II, DO alpha)
- HRH3 (histamine receptor H3)
- IFNA2 (interferon alpha 2)
- IL17RC (interleukin 17 receptor C)
- JMJD6 (jumonji domain containing 6, arginine demethylase and lysine hydroxylase)
- KCNK5 (potassium two pore domain channel subfamily K member 5)
- KNG1 (kininogen 1)
- KNOP1 (lysine rich nucleolar protein 1)
- NPRL3 (NPR3 like, GATOR1 complex subunit)
- NRSN2 (neurensin 2)
- NRTN (neurturin)
- PCM1 (pericentriolar material 1)
- PDE4DIP (phosphodiesterase 4D interacting protein)
- PGRMC1 (progesterone receptor membrane component 1)
- PHKB (phosphorylase kinase regulatory subunit beta)
- PLEKHH3 (pleckstrin homology, MyTH4 and FERM domain containing H3)
- PRR15L (proline rich 15 like)
- PTPRK (protein tyrosine phosphatase receptor type K)
- QTGAL (queuosine-tRNA galactosyltransferase)
- RFX5 (regulatory factor X5)
- SEC61A2 (SEC61 translocon subunit alpha 2)
- SMNDC1 (survival motor neuron domain containing 1)
- SMYD3 (SET and MYND domain containing 3)
- SNTB2 (syntrophin beta 2)
- TCERG1 (transcription elongation regulator 1)
- TFAP2A (transcription factor AP-2 alpha)
- TRPV6 (transient receptor potential cation channel subfamily V member 6)
- XBP1 (X-box binding protein 1)
- ZNF287 (zinc finger protein 287)
